# MCF7 WHI-P154 10NM 24H

Organism: Homo sapiens
Source: Enrichr library Sciplex Drug Perturbation Signatures 2025
Set type: genes differentially expressed after treatment with a drug or compound
Resource: https://jaspar.elixir.no/

Up-regulated or higher (497):
ERRFI1, CDYL2, NEBL, BRWD1, MIPOL1, PLEKHA7, MAST2, RASSF3, NR4A3, ZC3HAV1, CNOT10, PRDM6, FAM168B, SERINC5, NFE2L2, JMJD1C, BLNK, NCAPG2, SEMA3B, GLCCI1, SULF2, DSCAM, PRELID2, SFSWAP, DENND6A,
DOCK1, CALCR, RPS6KA3, PALLD, ADGRL1, SULT1A1, ZSWIM6, SHANK2, ZNF644, SRP14, DLG1, PCBD2, RCC1L, TBC1D8, ACTR3, ATXN7L1, USP32, CHD1, PSMD14, BRCA1, NUDT5, JUP, ATXN7, PANK3, NPM1,
EDA, NEDD9, CLIP1, KLHL28, MIB1, LNX1, MRTFB, CD9, DOCK8, SPTSSB, MYL12A, NRIP1, DDI2, TPM4, CRTAC1, THAP4, RAB3D, ZNF789, INSR, PMP22, FAM149B1, TMEM64, THOC2, MAP2K3, TOB1,
LDLRAD4, LRMDA, SERBP1, TRAPPC9, RPL31, MACC1, TPD52, PTPN4, EPB41L5, CLTB, XRCC3, ZC3H14, TERF2IP, TUBD1, SNX5, TATDN1, NBEAL1, SPICE1, PTPN12, SH3D19, STARD10, SFI1, BRIP1, PDXK, ITM2B,
NFIB, ANXA7, FOXP1, PUDP, PXMP2, NAV3, ABHD17C, KLHL12, INPP5A, MBTD1, HDAC8, SVIL, ATP2B1, SLC22A23, DEK, FAR1, MBOAT1, GBE1, AVL9, CHD6, AZIN1, CACNA1C, NRP1, SIK2, DNM1,
ATP6V1G1, EPHA6, CCT5, RERG, B4GALT1, GLTP, RAPH1, RBM6, PEBP1, YWHAZ, BCAS1, RHPN2, LMNA, CST3, SCUBE2, POLR1D, UBE3C, OCLN, NEK7, CD55, SEC61A1, FUT8, MYL12B, NBPF12, TSEN2,
TRERF1, CCSER1, BZW1, PAPSS2, SP100, SSR1, PTPRK, SLC25A13, IFITM2, ARF4, ZMAT3, RNF19A, GPC6, NPEPPS, BCOR, DNAJB14, BRCA2, S100A10, MYADM, GPD2, SMURF2, EDC3, PBX1, CSNK1G3, ABCC5,
RUBCN, UTRN, RILPL1, KNTC1, ZNF292, HIF1A, INPP4B, EEF1A2, DIP2B, ERBB4, PARD6B, MIDEAS, ARSG, SUPT20H, GREB1, RFX3, TSPAN12, PPIL3, PPFIA1, PARK7, SRSF4, NPC1, GLRA3, ATP6V0D1, ERBB3,
UBE2H, DCLK1, LLGL2, COBLL1, FAM13B, MAST4, SEC24D, OS9, MALRD1, RHOBTB3, WDR20, DMXL2, TPM3, OGA, ZMIZ1, ST3GAL1, APPBP2, RALGAPA2, TAX1BP1, DOCK6, BCL2L1, SPPL2A, TSPAN14, HOOK2, ZNF117,
KPNA6, MYO1E, TAOK3, SULT2B1, POLDIP3, NHSL1, RHEB, ALDH18A1, STAT1, TBC1D22A, CTNND2, ARL6IP1, SERPINA2, FAU, ITPR2, MYO9A, BPTF, SAMD12, YTHDC1, TMEM131, CAPN8, GPRC5A, CLSTN2, RBL2, EGR1,
EZR, BTBD9, COMMD1, ABLIM1, UGDH, SLC6A4, TTC28, ARHGAP10, PHLPP2, EEIG1, UBA5, METTL15, RIN2, FBXW8, EVL, MDM2, OGDH, SYCP2, FNBP4, SNTB2, PABPC1, SERPINA3, BCAS4, FAM107B, TSC22D2,
TNPO1, NCAM2, CCDC125, ANK3, NOCT, CNNM2, ZER1, TPM1, TRPS1, SCAF8, TIMP3, HID1, PSMA5, XPO1, PRPF4, TRPM7, RDX, PPP2R2A, TMEM87B, PATJ, APBB2, KLF6, TRIP12, OGFR, FOXK2,
PARP14, JAK2, IGSF1, EPS15, TRIM66, BCL2, NHS, BCAS3, POGZ, EPC1, CSNK1A1, SEC16A, MFN1, HIBADH, SMARCC2, ATG10, LMBRD1, DSTYK, POLG2, PLIN3, PTK2, RBPMS, PDZRN3, NEMF, HDGFL3,
MPZL3, EIF4ENIF1, PRKCA, SDK1, SLC6A14, WDR37, SLC12A2, ABL2, CPA6, ESYT2, ACYP2, BCAT2, MCC, LMAN2L, NAV1, RNF43, PLCB1, SCAF11, PBX3, EML6, SYNE2, POLR1A, RUSF1, NAA38, PMEPA1,
MIS18BP1, REEP3, APP, NUP160, SPIDR, CLIC4, SIDT1, CD59, KHDC1, RAB11FIP1, CYFIP2, PLEKHA5, ATAD2, PHC3, ATP8B1, LCLAT1, ARIH1, MYH9, ERC2, ENO1, UBE2I, UBE2E2, ETS2, MTSS1, SLC25A25,
SGPP1, RASSF8, SEMA3C, CMYA5, SAMHD1, ACSL3, PTP4A1, PARP4, SHTN1, VPS72, ADAMTS9, TOR1B, MDGA2, BBX, CCDC138, HMCN1, PRKD1, SYNCRIP, PREPL, CTDSPL2, SYT1, CCDC146, PPP3CA, KMT5B, SLC7A1,
EIF2AK3, ARHGAP11B, KDM5B, SETD7, AK7, OSBPL10, LOC102724023, ACTN1, NUP107, FRMD5, TYW1, PAWR, TYK2, FAM168A, PHF20, ZNF217, RUNX1, TTC17, BICD1, SYTL2, MAP3K20, LRRC58, MAP4K3, PPM1D, MYOF,
PODXL, CERT1, KRT8, ARID1A, ARL15, ANXA6, WSB1, FERMT2, SH3BP5, SH3BGRL, PIGL, DSPP, SRGAP1, PREX1, DAPK3, ICA1, SORCS1, UBL4A, ZBTB20, TRIM37, HACD1, CRACDL, UBE2G1, ATG7, IP6K1,
PRLR, TRIM56, SNED1, SLC38A2, RPL19, CEMIP2, ZMYND8, NFAT5, ARHGEF3, RMND1, RAB31, ARMC9, EML4, SIPA1L1, SETD5, AXIN1, RPS27, RGS6, USP12, NR4A1, SPRED2, COL4A5, ZNF407, MECP2, SKIL,
ANKFY1, ECE1, PTPN3, OASL, VCL, ATG16L1, TFDP2, KIF13A, TLK1, RPL10A, SMIM14, LPP, VMP1, RAB21, KAT6B, CEP164, TMPRSS4, IFT43, SGCG, ETF1, ARMCX5-GPRASP2, MED13L

Down-regulated or lower (499):
ABHD2 ABL1 ABTB2 ACBD6 ACTG1 ACTR10 ADAMTS19 ADAR ADCY1 ADGRV1 ADI1 AGAP1 AGPAT2 AGR2 AK1 AKAP1 AKAP10 AKAP11 AKAP9 ALG3 AMZ1 ANKRD17 ANKS1A ANP32B AOPEP
AP1G1 AP2A2 AP2M1 APOLD1 AREG ARHGAP1 ARHGAP35 ARID2 ARPC2 ASCC3 ASH1L ASPM ATOSA ATP1A4 ATP2A2 ATP6V0E1 ATXN2 BAZ2A BBLN BCAS2 BCLAF1 BIRC6 BLTP2 BRD4 BRI3BP
BSG BTBD7 CALM1 CAMTA1 CANX CAPZA1 CAPZB CARMIL1 CBX3 CBX5 CCDC186 CCDC47 CCDC6 CCN5 CCND1 CCNI CCT3 CD151 CD46 CDC42BPB CDKAL1 CELF1 CELSR1 CELSR2 CENPF
CENPP CEP350 CERCAM CERS2 CFAP161 CHD4 CHD8 CLDN7 CLIC1 CLOCK CLTC CNOT6 COA7 COG8 COL12A1 COPE COX15 COX6A1 COX8A CPSF1 CREBBP CSNK1E CTSD CUX1 CWC27
DCAF7 DCP2 DDHD1 DDX17 DDX46 DDX52 DDX56 DDX6 DENR DHCR7 DHX57 DIAPH1 DIAPH3 DKK1 DLC1 DLG5 DLGAP3 DNAAF9 DNAJA3 DNAJC1 DNASE1 DNM2 DPP9 DPY19L4 DST
DTNA DTNBP1 ECPAS EFNA5 EID1 EIF2AK1 EIF3A EIF4A3 EIF4B EIF4G1 EIF4G3 EIF5AL1 ELOB ELP2 EMP2 EMSY ENAH EPCAM EPHA4 EPRS1 EPS15L1 ERH ESR1 ESRP1 ETNK1
EVI5 FAM120A FANCI FBP1 FBXO34 FKBP3 FKBP4 FKBP8 FLII FLNA FLNB FNDC3A FRMD3 FZR1 GABPB1 GAPDH GDI2 GFPT1 GLG1 GLRX3 GNAQ GNAS GOLGA2 GON4L GPBP1
GRB2 GRHL2 GRID1 GRIPAP1 GSE1 GSK3B GTF3A GTF3C1 H1-10 H2AZ2 H3-3B H6PD HCFC1 HDAC2 HDGF HERC1 HERC2 HIP1 HIVEP3 HMMR HNRNPH1 HNRNPLL HNRNPR HNRNPU HSCB
HSP90AA1 HSP90B1 HSPB1 IARS2 IDE IFI27 IFI6 IGF1R IGFBP4 IGFBP5 IMMP2L INVS IQGAP1 ISG15 ITSN2 JAK1 JARID2 KCNJ3 KDELR2 KDM2A KDM2B KIAA1671 KIF15 KIF1B KIF2A
KIF5B KMT2A KNOP1 KPNA2 KPNB1 KRT18 KTN1 LAMP1 LAPTM4B LARP1 LDHA LEMD2 LGALS3 LGALS3BP LONP2 LPCAT1 LRP10 LRP1B LRPPRC LRSAM1 LYPD6B MACF1 MACROD2 MAGI3 MAML3
MAP3K2 MAP4 MAP7 MAPK1IP1L MAPKAP1 MARK2 MARVELD2 MAU2 MAVS MBD4 MBD5 MBTPS1 MCM3AP MCMBP MED13 MED29 MEF2A MEGF9 MELK MON2 MORF4L2 MROH1 MRPL13 MRPS25 MRTFA
MTCL2 MTPN MYO16 MYO5C MZT2A NCOA3 NDUFA13 NF2 NHERF1 NHP2 NINL NIPSNAP1 NMD3 NPNT NR2F2 NR6A1 NRG3 NT5C2 NUCKS1 NUDT19 NUP155 NXNL2 ORMDL2 P4HB PAFAH1B1
PARPBP PCMT1 PCNX1 PDIA6 PFN1 PGRMC1 PHF14 PHGDH PHIP PHLDB3 PIEZO1 PIP4K2A PITPNB PKM PLCB4 PLEKHA6 PLXDC2 POTEF PPDPF PPIB PPIP5K2 PPM1H PPM1L PPP1R12A PPP1R12B
PPP4R2 PPP6R2 PRDX5 PRKCE PRKCSH PRKDC PRP4K PRR11 PRRC2B PRXL2A PSMA7 PSMD1 PSMD12 PSME4 PTBP3 PTMS PTPRJ PUM1 PURB RAB3GAP1 RAD21 RAD51B RAD51C RASAL2 RBM14-RBM4
RBM47 RCOR1 RGS17 RICTOR RNASE3 RNF150 RPL18A RPL23A RPL27A RPL28 RPL29 RPL30 RPL32 RPL37 RPL38 RPL6 RPL7L1 RPL8 RPLP0 RPLP1 RPLP2 RPN2 RPS11 RPS14 RPS15
RPS16 RPS18 RPS2 RPS21 RPS24 RPS3 RPS5 RPS6 RPS6KB1 RPS8 RPS9 RSF1 RTF2 RTN4RL1 SAR1A SCAMP2 SCAMP3 SCARB1 SCD SEC31A SECISBP2L SEPTIN7 SEPTIN9 SETX SF3B2
SH3RF1 SIN3A SLC1A5 SLC25A2 SLC35E1 SLC38A1 SLC39A6 SLC44A2 SLTM SMARCD1 SMARCD2 SMC4 SND1 SNRNP70 SNRPD2 SNW1 SNX27 SON SOS1 SPNS1 SPPL3 SPTAN1 SQLE SQSTM1 SRPK1
SRRM1 SSR4 ST8SIA6 STARD13 STARD7 STX16 STXBP1 SUMF2 SURF4 SYNGR2 TAF15 TANC2 TBC1D5 TBL1XR1 TCF25 TEX14 TFF1 TIAM1 TMBIM6 TMED10 TMPO TNK2 TNPO2 TNPO3 TOM1L2
TOP2A TOP6BL TP53BP1 TPD52L1 TPR TPT1 TRIO TRIP11 TRIQK TRIR TSC22D1 TUBA1B TUBB TUBB4B TUFM TUT7 UBA1 UBC UBE2M UBXN4 UGCG UGGT1 UIMC1 UNK USP14
USP34 USP48 USP8 VARS1 VEZT VIRMA VPS13B VPS53 VSIG10 WDPCP WDR59 WDR62 WIPF2 WWOX XPOT XPR1 XRCC5 YWHAB ZFP36L1 ZHX3 ZNF146 ZNF33A ZNF609 ZZZ3
